Set: CPC005 HA1E 24H-gsk-3 inhibitor ii-10.0
Species: Homo sapiens
Database: Enrichr library LINCS L1000 Chem Pert
Set type: genes differentially expressed after treatment with a drug or compound
Resource: https://clue.io/

Up-regulated or higher (79):
- ACSL1 (acyl-CoA synthetase long chain family member 1)
- ACTG1 (actin gamma 1)
- ADCY9 (adenylate cyclase 9)
- AFF1 (ALF transcription elongation factor 1)
- AKR1C3 (aldo-keto reductase family 1 member C3)
- ANKRA2 (ankyrin repeat family A member 2)
- ANP32A (acidic nuclear phosphoprotein 32 family member A)
- ANXA11 (annexin A11)
- APBA1 (amyloid beta precursor protein binding family A member 1)
- APC2 (APC regulator of Wnt signaling pathway 2)
- APEH (acylaminoacyl-peptide hydrolase)
- APMAP (adipocyte plasma membrane associated protein)
- APOA1 (apolipoprotein A1)
- ARIH1 (ariadne RBR E3 ubiquitin protein ligase 1)
- ART3 (ADP-ribosyltransferase 3 (inactive))
- ASRGL1 (asparaginase and isoaspartyl peptidase 1)
- ATG14 (autophagy related 14)
- BAIAP2 (BAR/IMD domain containing adaptor protein 2)
- BCL6 (BCL6 transcription repressor)
- BTF3P11 (basic transcription factor 3 pseudogene 11)
- CASP1 (caspase 1)
- CCNC (cyclin C)
- CD40 (CD40 molecule)
- CDC14A (cell division cycle 14A)
- CDC14B (cell division cycle 14B)
- CERS4 (ceramide synthase 4)
- CHML (CHM like Rab escort protein)
- CHRNG (cholinergic receptor nicotinic gamma subunit)
- CRLF2 (cytokine receptor like factor 2)
- CRYGA (crystallin gamma A)
- DHRS7 (dehydrogenase/reductase 7)
- DNAJC6 (DnaJ heat shock protein family (Hsp40) member C6)
- DPT (dermatopontin)
- DYNC2LI1 (dynein cytoplasmic 2 light intermediate chain 1)
- DYNLT3 (dynein light chain Tctex-type 3)
- ECD (ecdysoneless cell cycle regulator)
- ENPP1 (ectonucleotide pyrophosphatase/phosphodiesterase 1)
- EPS8 (EGFR pathway substrate 8, signaling adaptor)
- ERG (ETS transcription factor ERG)
- FASTKD5 (FASTK mitochondrial RNA regulator 5)
- FERMT2 (FERM domain containing kindlin 2)
- FKBP1A (FKBP prolyl isomerase 1A)
- FLJ42627 (uncharacterized LOC645644)
- FMO2 (flavin containing dimethylaniline monoxygenase 2)
- FRZB (frizzled related protein)
- GOLGA1 (golgin A1)
- GRID2 (glutamate ionotropic receptor delta type subunit 2)
- GYS1 (glycogen synthase 1)
- HLA-DRA (major histocompatibility complex, class II, DR alpha)
- IDUA (alpha-L-iduronidase)
- INF2 (inverted formin 2)
- ING1 (inhibitor of growth family member 1)
- ITPKC (inositol-trisphosphate 3-kinase C)
- KCNA6 (potassium voltage-gated channel subfamily A member 6)
- KCNJ12 (potassium inwardly rectifying channel subfamily J member 12)
- KCTD5 (potassium channel tetramerization domain containing 5)
- KLHL26 (kelch like family member 26)
- L1CAM (L1 cell adhesion molecule)
- L1TD1 (LINE1 type transposase domain containing 1)
- MTERF4 (mitochondrial transcription termination factor 4)
- NPBWR2 (neuropeptides B and W receptor 2)
- NPRL3 (NPR3 like, GATOR1 complex subunit)
- NR4A3 (nuclear receptor subfamily 4 group A member 3)
- NRG1 (neuregulin 1)
- OGT (O-linked N-acetylglucosamine (GlcNAc) transferase)
- PGAM1 (phosphoglycerate mutase 1)
- PIGF (phosphatidylinositol glycan anchor biosynthesis class F)
- PSME4 (proteasome activator subunit 4)
- PTGDR (prostaglandin D2 receptor)
- RGS2 (regulator of G protein signaling 2)
- SGF29 (SAGA complex associated factor 29)
- SNCA (synuclein alpha)
- TAF4 (TATA-box binding protein associated factor 4)
- TBC1D1 (TBC1 domain family member 1)
- TGM3 (transglutaminase 3)
- TRPM3 (transient receptor potential cation channel subfamily M member 3)
- TSKU (tsukushi, small leucine rich proteoglycan)
- WASHC3 (WASH complex subunit 3)
- XBP1 (X-box binding protein 1)

Down-regulated or lower (71):
ABCA6 ADGRB3 AKT3 ANK2 ANKRD12 APIP AQP1 ARHGAP24 ATP6V1D BABAM2 BIRC5 CALM1 CAPN1 CAPNS1 CASKIN2 CCL22 CCL5 CD68 CDO1 CFLAR CRHR2 CTBP2 CYP1A1 DHRS2 DICER1
DPYD DRD1 EIF1AX ENO1 FGA FXR1 GCAT GINS2 GP2 H4C4 HCG4B KRT31 NDUFAF5 P4HA2 PHKG2 PKLR POLR1HASP PPP1R14B PRX RPA1 RREB1 SIRT5 SLC2A6 SOD2 SOX11
SPAG7 SPINK2 TLE1 TNFRSF4 TP53BP1 ZNF783 ZNF787 ZNF79 ZNF821 ZNF83 ZNF839 ZNF84 ZNF862 ZNF91 ZNHIT2 ZNHIT3 ZNHIT6 ZP2 ZPBP ZSCAN12 ZYX
